Organism: Homo sapiens
Source: Harmonizome dataset NIBR DRUG-seq U2OS MoA Box Gene Expression Profiles
Set type: drug perturbation
Association: gene-drug perturbation associations by differential expression of gene following drug perturbation
Measurement: gene expression by RNA-seq

Increased expression (2):
- FKBP1A (FKBP prolyl isomerase 1A)
- GAPDH (glyceraldehyde-3-phosphate dehydrogenase)

Decreased expression (1):
- UQCC2 (ubiquinol-cytochrome c reductase complex assembly factor 2)

Set: AB-08-HT45_10uM
Dose=10uM, Fenoldopam, Dopamine D1 Agonists targeting DRD1 (Novartis, 3341)
Link: https://pubchem.ncbi.nlm.nih.gov/compound/3341
